Organism: Mus musculus
Source: Enrichr library RNAseq Automatic GEO Signatures Mouse
Set type: genes differentially expressed between conditions of a GEO RNA-seq study

Up-regulated or higher (250):
Card6, Tusc3, Calcrl, Havcr2, Ift140, Golga7, Ampd2, Acp5, Frmd4a, Hhex, Acad8, Slc28a2, Ank, Slc46a3, Cd200r3, Fkbp5, Dync2i1, Psen2, Slc44a2, Ccdc186, Prrc1, Nt5e, Fut8, Cpt1a, Klhl23,
Ptgr1, Inka2, Gask1b, Gipr, Mt2, Zmat3, Cep170b, Man2b1, Tnfrsf13c, Camk1d, Lama5, Arhgef10l, Kif1c, Cracr2a, Pgcka1, Slc41a3, Nrgn, Prdm11, Apbb1ip, Ei24, N4bp2l1, Cd55, Nabp1, Etfdh, Ric1,
Hadh, Lpl, Hif3a, Clint1, Map4, Sphk1, Pfkfb4, Plxna1, Apobec1, Sh2d4a, Bmpr1a, Ddit4, Aqp11, Samsn1, Prex1, Rabgap1, Igf2r, Slc30a10, Ccdc32, Pgm2, Bpnt1, Asph, Socs1, Itpripl1, Casp3,
Extl3, Mgarp, 4930523C07Rik, Apaf1, Tmem51, Dctn6, Egln1, Clstn1, Tcf23, Anxa2, Hic2, Dffb, Bahd1, Mfsd1, Slc35c1, Aqp8, Rps6ka1, Dcaf4, Acadl, Fam169a, Pitpnm2, Gbe1, Wsb2, Gnai3, Etnk1,
Ankrd48, Gna14, Laptm5, Cbfb, Nxpe3, Aldoc, Nhsl3, Prkab1, Cd209c, Aqp3, Bmpr2, Gfod1, Gstp1, Tbc1d8, Per1, Hcn3, Plpp1, Tbc1d7, Ercc5, Kit, Cep55, Acss1, Hyal2, Gcdh, Ogfod1,
Tspoap1, B3glct, Cstb, Hdc, Prrg2, Aaas, Rfx5, Rnd2, Slc25a20, Vps36, Tspyl3, Znrf1, Clca3a1, Adk, Rec8, Acod1, Rhobtb1, Samhd1, Fuca2, Atf3, Mfge8, Atp6v1b2, Osgepl1, Mt1, Kcne3,
Adamtsl5, Clcn2, Zfp36l2, Perp, Vat1, Ptpru, Sack1g, Ehbp1, Zdhhc9, Man1a, Itprid2, Atmin, Il1rl2, Plin2, Ephx2, Syne1, Nab2, Orc5, Hk1, Glcci1, Arap2, Siae, Jak1, Spi1, Rmdn3,
Acaa2, Wdr59, Arhgdib, Adcy7, Gm8113, Prkci, Selenbp1, Hbb-y, Map3k6, Schip1, Tsc22d3, Msh5, Stat6, Mindy3, Radx, Cpt1c, Ccng1, Klf13, Il1rl1, Glipr2, Gfpt1, Tap1, Pgam1, Xpnpep1, Spa17,
Ero1a, Cd80, Acvr1b, Egln3, Tcaf1, Dapk1, Mast1, Ddx19b, Neurl3, Mettl28, St6galnac3, Arhgef3, Tmod3, Klhl6, Eid1, Slc26a9, Tmem40, Plk2, Anxa11, Rhag, Amotl1, Smarca2, Csf2rb, Frrs1, Slc26a2,
Trim25, AC149090.1, Tceal9, Tph1, Mylk3, Sppl2a, Pdcd4, Ate1, Fam168a, Pygl, Asnsd1, Col18a1, Stk25, Igf1r, Lpcat3, Maff, Man2a2, Reps2, Ankrd27, Ppp1r3b, Lrrc42, Sh3tc2, Aco1, Abcg1, Tespa1

Down-regulated or lower (250):
Abtb1, Ackr3, Adrb2, Aff1, Agrn, Alas2, Alox12, Ank1, Aqp9, Dok1, Ass1, Atf5, Atg14, Atp1b2, Atp2a3, Atp8b4, Avpi1, AW011738, B3gnt7, Bbc3, Bbx, BC100530, Bcl2l1, Bpgm, Bsdc1,
C2cd4a, Calcoco1, Capn5, Cavin2, Cd9, Cdr2, Clu, Cma1, Cnn2, Cnst, Coro1a, Cpa3, Cpeb4, Ctsf, Ctsg, Cyb5r1, D5Ertd579e, Dapk2, Dcaf12, Ddit3, Dennd4a, Dmtn, Dnajb4, Dst, Dstn,
Dstyk, Dusp8, Dyrk3, Ehd3, Eif2ak1, Elane, Elmo1, Epb41, Epb41l1, Erfe, Ern1, F2rl2, F5, Fabp4, Fam107b, Fam220a, Fam78a, Fars2, Fbxo30, Fgfrl1, Fhdc1, Fhl1, Gadd45a, Gclc, Gm10638,
Gp9, Gpcpd1, Grap2, Gsn, Gtpbp2, Gvin1, Gvin2, Gvin4, Gypa, H1f0, H2-K2, Hbb-bs, Hbb-bt, Hbq1b, Hectd4, Hemgn, Hmox1, Htatip2, Hycc1, Ifitm2, Igfbp4, Il4ra, Ilk, Incenp, Irag1,
Isca1, Isg15, Itga6, Itgb3, Jun, Kbtbd7, Kcnj5, Khnyn, Klf3, Ksr1, Lcp2, Lgmn, Lpin2, Ltbp2, Lyz2, Mafk, Marchf3, Mavs, Mkrn1, Mmel1, Mmrn1, Mpl, Mpo, Mtmr3, Muc13,
Ncoa3, Ndrg2, Ndrg4, Nfe2, Nlrp6, Nyx, Oasl2, Osbpl9, P2rx1, P2ry1, Pabpc1, Paqr9, Pcx, Pde3b, Pde5a, Pecam1, Peg3, Pf4, Pi4k2a, Pim1, Plaat3, Plac8, Ppbp, Prkab2, Prokr1,
Prtn3, Prune2, Ptgs1, Ptpn14, Rab27b, Rad23a, Ranbp10, Rap1b, Rasa3, Rasgrp2, Rasl11a, Reln, Ripor2, Rit1, Ro60, Rsad2, Rundc3a, S100a8, Samd11, Scai, Sla, Serpinb1a, Serpinb2, Siah1a, Sla2,
Slc14a1, Slc16a10, Slc1a4, Slc20a1, Slc22a23, Slc22a4, Slc25a39, Slc25a51, Slc30a1, Slc43a1, Slc43a2, Slc44a1, Slc4a1, Slc7a11, Slfn14, Snca, Sowaha, Specc1, Sppl2b, Sqstm1, Srxn1, St7, Stfa1, Stk10, Stk40,
Ston2, Stradb, Suco, Syk, Tbcel, Tcp11l1, Tcp11l2, Tent5c, Thbs1, Timp3, Tinagl1, Tmcc2, Tmem131l, Tmem140, Tmem65, Tmsb4x, Tnfrsf21, Lcp1, Tpcn1, Tpm1, Tpm4, Trafd1, Treml1, Trgc1, Trib3,
Trim10, Trim58, Trpc6, Tspan8, Tspo2, Tuba4a, Tuba8, Tubb1, Uba7, Ubap1, Ubash3a, Ube2h, Ube2l6, Ube2o, Ugdh, Ulk1, Vwf, Xpo7, Ypel3, Ypel4, Ypel5, Zfp704, Zfp773, Zfp874a, Zyx

Set: Synergism Pparα Bfu-E Red GSE63836 2
Study: GSE63836
